Organism: Homo sapiens
Source: CM4AI KOLF21J CRISPRi Gene Perturbation Atlas, Harmonizome

Up-regulated genes (318):
PMCH LDB3 PRB3 NRG3 PDE6A ADAMTSL3 INPP5D SPATA9 OPRK1 TDP1 ITSN1 GCSAML BRAT1 CYP3A43 NR4A3 CLTRN BBS9 CCNO COX7A1 RBM46 KRI1 RAB3IL1 ZNF213 LCAT MSX1
PXT1 NKD2 LECT2 AKAP14 DNAH1 CD226 SHD KCNC2 TNR CCDC61 FERMT3 RAB22A CLIP2 AIFM2 MYL7 DENND1C SPNS2 PEBP4 CLIP4 DENND6A ANXA9 MYH7B CASS4 UBXN11 OVOL3
SRCIN1 C22orf15 PCDH17 MUC1 RGPD5 MAMSTR FXYD2 UBOX5 DCAF12L2 MYRF HEY1 GTF3A DEGS2 ADAM7 CBX3 PLCG1 MYLK4 LDB2 SMIM41 ZNF468 IL17D STK38 CYP4X1 MYLK3 TMEM132E
CSMD3 DPPA3 FAM181B PLCL1 ZNF624 SCUBE2 ATP5MGL NSG2 GNAT3 C2CD4B NELL1 TMEM151A ITGB1BP2 FGF16 SMCO2 IL18 CCDC74B TPCN2 SULT2B1 SLC14A2 LRRK2 CAPN5 C1QTNF7 BATF2 NOD2
RERG ZNF319 NDST4 SGK2 CERS3 CLEC4G NFILZ BRDT GABRR3 HLA-DPA1 MROH2B WDR19 TMEM214 KCTD11 ENKUR LSS ACSM4 FGF4 DMXL1 TET1 SLC25A2 MARCHF10 PRB1 DIO3 PAICS
ZFP36 CCDC184 ANO3 CYB561D1 LHX8 IHO1 SIPA1L1 TSPAN32 CXCR5 SDR42E2 TRIM38 IQANK1 SIAH3 PCDH20 ATXN7L2 IGFBP7 RHOJ SCN2B LOC124903233 EBLN1 IKZF3 SGTB ZNG1F PLD6 MMS19
SYNGR4 GRAMD2A KCNE3 PRSS33 MAPK8IP2 AVPR1B OR2A5 SLC36A2 FANCM IL9R MCOLN3 LOC124909439 SORBS2 NUDT16L1 FGF6 ANKRD2 BPIFC ADGRA2 CPZ PROC DNAAF1 VASH2 ARHGDIG PXDN S100G
LRRIQ4 RTP1 ADAMTSL5 CRYZ KCTD4 WDR31 SOST CLEC4A PLCG2 GPR12 CAMK2B TMEM236 OR2F1 XKR3 TMIGD3 C2CD3 TGFB2 LAT2 VWA3B ACTA2 LCN10 EPHA6 ZMYND12 FRMPD1 CD38
CAPN14 TEX53 MYPN ZC3H13 KIAA1191 CYS1 ART3 PCDH9 ZMAT4 ARX MIX23 SMIM12 GALR2 DOCK6 OTX1 CACNG7 FKBP2 ZNF441 DDX5 RAD51AP2 RNASE6 SPINK4 CSNK1A1L EDAR WIPF1
NDUFAF8 EHD3 FRYL IQCN CSNK1E MGP P4HA2 ARRB2 PTPN20 BMP2 IER5L RNASE4 SP140L C7 FOXO6 SCD5 C20orf203 PCDHB11 CHTF18 SFTPB NPIPB15 KLHDC3 ZMYND10 CTXND2 LRP1B
TOMM20L DENND2D ATG9B CWC27 RGS7BP ATP5MC2 HORMAD2 S100A2 TMEM213 CFAP65 JARID2 DNAH2 HYPK CDYL ACTL8 LGALS14 CSF1R BTN3A3 FAM50B SUSD1 WDR64 RASSF6 ARMC2 ERICH6B SLC30A10
FHIP2A RLN1 TRPC6 NOP53 KLHDC8A IRAG2 CYGB FAM13C MEI1 MORN5 ABCA13 CYB5B TNFAIP3 MUC19 PMEL ARHGAP5 PLD1 SOX30 CAPN15 CDHR2 FGF20 FBN3 FOS PTGER4 HES4
COX17 DEFB107B TRIM28 OPLAH FBL SOX21 ABITRAM GATA2 SMIM29 KRT72 ARRDC4 AQP4 COL17A1 NRIP2 NIM1K EFCAB12 HAL WFIKKN2

Silenced gene: SLC25A28
